# CRCGN011_HEPG2_24H:P18

Organism: Homo sapiens
Source: Harmonizome dataset Carcinogenome Chemical Perturbation Carcinogenicity Signatures
Set type: small molecule perturbation
Association: gene-small molecule perturbation associations by differential expression of gene following small molecule perturbation
Measurement: gene expression by L1000 assay

4-(4-aminobenzyl)phenylamine 0.63 um perturbation at 24 h in HEPG2 (Carcinogenome)

Increased expression (29):
- ABCC5 (ATP binding cassette subfamily C member 5)
- UBQLN2 (ubiquilin 2)
- E2F2 (E2F transcription factor 2)
- AMDHD2 (amidohydrolase domain containing 2)
- PNKP (polynucleotide kinase 3'-phosphatase)
- NOTCH1 (notch receptor 1)
- VAV3 (vav guanine nucleotide exchange factor 3)
- RRS1 (regulator of ribosome synthesis 1)
- GPER1 (G protein-coupled estrogen receptor 1)
- PRR15L (proline rich 15 like)
- NUDT9 (nudix hydrolase 9)
- ATP11B (ATPase phospholipid transporting 11B (putative))
- JADE2 (jade family PHD finger 2)
- NOL3 (nucleolar protein 3)
- ADAT1 (adenosine deaminase tRNA specific 1)
- LOC122526780 (uncharacterized LOC122526780)
- CYCS (cytochrome c, somatic)
- PKN1 (protein kinase N1)
- CCL22 (C-C motif chemokine ligand 22)
- CRELD2 (CRELD disulfide isomerase 2)
- CD40 (CD40 molecule)
- DIPK1A (divergent protein kinase domain 1A)
- VPS28 (VPS28 subunit of ESCRT-I)
- BAHD1 (bromo adjacent homology domain containing 1)
- SLC9A2 (solute carrier family 9 member A2)
- ASL (argininosuccinate lyase)
- CDK10 (cyclin dependent kinase 10)
- PURA (purine rich element binding protein A)
- ACP2 (acid phosphatase 2, lysosomal)

Decreased expression (22):
- ADI1 (acireductone dioxygenase 1)
- IARS2 (isoleucyl-tRNA synthetase 2, mitochondrial)
- VAT1 (vesicle amine transport 1)
- PCNA (proliferating cell nuclear antigen)
- LDHD (lactate dehydrogenase D)
- DNM1L (dynamin 1L)
- TLCD3A (TLC domain containing 3A)
- ST6GALNAC2 (ST6 N-acetylgalactosaminide alpha-2,6-sialyltransferase 2)
- OXA1L (OXA1L mitochondrial inner membrane insertase)
- SLC7A5 (solute carrier family 7 member 5)
- HMGCS1 (3-hydroxy-3-methylglutaryl-CoA synthase 1)
- AZGP1 (alpha-2-glycoprotein 1, zinc-binding)
- LSM5 (LSM5 homolog, U6 small nuclear RNA and mRNA degradation associated)
- LORICRIN (loricrin cornified envelope precursor protein)
- CCNO (cyclin O)
- GDF15 (growth differentiation factor 15)
- TUBB6 (tubulin beta 6 class V)
- CHEK1 (checkpoint kinase 1)
- CGGBP1 (CGG triplet repeat binding protein 1)
- ALDH1A1 (aldehyde dehydrogenase 1 family member A1)
- FKBP9 (FKBP prolyl isomerase 9)
- CAVIN1 (caveolae associated protein 1)
